# ASB6

Organism: Homo sapiens
Source: CM4AI KOLF21J CRISPRi Gene Perturbation Atlas, Harmonizome

Up-regulated genes (202):
ADAM17, ADORA1, AKR1C2, ALK, ALOX15B, ANKRD55, APBB1IP, APBB3, AQP1, ATP13A4, ATP2B3, BEST2, BSCL2, BTNL9, C11orf91, C17orf78, C3orf80, C8orf48, C9orf57, CABP4, CACNG3, CALHM6, CASQ2, CCDC17, CD34,
CDC20B, CDSN, CEMP1, CFAP299, CFAP45, CFAP73, CFAP97D2, CFHR3, CHAD, CHRD, CHRFAM7A, CHRM4, CHRNB4, CIB4, CIST1, CLCF1, CLDN23, CLEC4D, CMKLR1, CNOT11, CPA2, CSAG2, CXCR5, CYP4X1, DDOST,
DDR2, DEFB131B, DEGS2, DNAJC5B, DYDC1, EDN3, EMP1, EXOC3L1, EXPH5, FABP12, FAM110D, FCER1G, FETUB, FGF21, FGF23, FILIP1L, FNDC8, FOXR1, GABRR2, GABRR3, GBP4, GGTA1, GJB5, GJC2, GPR83,
GRP, H3C13, HES7, HMX3, HNF4A, HRH4, IFNK, IGSF10, IL16, IL40, ITGB7, ITLN1, KCNH3, KCNJ4, KCNN4, KIAA1755, KIAA2013, KIF19, LDLRAD2, LMCD1, LOC124906010, LOC124906892, LRRC63, LRRC71, LYNX1,
MAP1LC3C, MIXL1, MPIG6B, MS4A7, MYH13, MYOM3, NCR3LG1, NDST4, NFAM1, NKX6-3, NLRP10, NLRP3, NOS2, NPIPB7, NR4A3, NSRP1, NYX, OLIG3, OPRM1, OR10A3, OR13G1, OR2L2, OR56B2, OR6A2, OSGIN1,
OXT, P2RX2, PABIR3, PAX3, PCDHGB4, PDCD6IP, PIK3C2G, PLA2G2C, PLA2G5, PLEKHN1, PLPPR4, PNOC, POU6F2, PPM1M, PRICKLE4, PRR18, PRR20G, PRRT1B, PRSS12, PSG7, PTPDC1, PTPRG, RAET1E, REN, RHAG,
RIMBP2, RNF39, RSPO3, RUFY4, SARS1, SCAPER, SEMA3G, SERPINB4, SERTM1, SERTM2, SFXN3, SLC11A1, SLC30A10, SLC51B, SLC9C2, SPATS1, SPINK13, SPMIP3, SRRM5, SSTR1, SUSD5, TAS2R13, TBC1D21, TBPL2, TBX20,
TBX22, TEX13B, TEX48, TMEM151A, TNR, TOR1AIP2, TPCN1, TRADD, TSPAN1, TSPAN4, TTLL11, TUBGCP5, UBASH3B, UGT2B4, USP51, VASH1, VAX2, WDR19, XIRP1, XKR3, YIPF7, ZBED6, ZMYND12, ZNF708, ZNF75A,
ZNF843, ZSWIM6
